LJP009 A375 24H-PF 573228-0.12
Homo sapiens, Enrichr library LINCS L1000 Chem Pert

Set type: genes differentially expressed after treatment with a drug or compound
Resource: https://clue.io/

Up-regulated or higher (36):
- ADGRG6 (adhesion G protein-coupled receptor G6)
- AGTR1 (angiotensin II receptor type 1)
- ANXA1 (annexin A1)
- CCNG2 (cyclin G2)
- CD36 (CD36 molecule (CD36 blood group))
- CD59 (CD59 molecule (CD59 blood group))
- CXADR (CXADR cell adhesion molecule)
- CXCL10 (C-X-C motif chemokine ligand 10)
- CXCL13 (C-X-C motif chemokine ligand 13)
- CXCL9 (C-X-C motif chemokine ligand 9)
- HNMT (histamine N-methyltransferase)
- ID1 (inhibitor of DNA binding 1)
- IFRD2 (interferon related developmental regulator 2)
- INSIG2 (insulin induced gene 2)
- KLF9 (KLF transcription factor 9)
- KRT17 (keratin 17)
- LMO4 (LIM domain only 4)
- LYZ (lysozyme)
- MAFB (MAF bZIP transcription factor B)
- MARCKS (myristoylated alanine rich protein kinase C substrate)
- MIR22HG (MIR22 host gene)
- MYBL1 (MYB proto-oncogene like 1)
- NEAT1 (nuclear paraspeckle assembly transcript 1)
- NRIP1 (nuclear receptor interacting protein 1)
- PCDH7 (protocadherin 7)
- PLA2G2A (phospholipase A2 group IIA)
- PLPP1 (phospholipid phosphatase 1)
- PLPP3 (phospholipid phosphatase 3)
- PLVAP (plasmalemma vesicle associated protein)
- ROBO1 (roundabout guidance receptor 1)
- RRS1 (regulator of ribosome synthesis 1)
- STAB1 (stabilin 1)
- TCTN1 (tectonic family member 1)
- TFAP2A (transcription factor AP-2 alpha)
- TIMM22 (translocase of inner mitochondrial membrane 22)
- VDAC1 (voltage dependent anion channel 1)

Down-regulated or lower (28):
- CDC42EP3 (CDC42 effector protein 3)
- CSTA (cystatin A)
- CXCL1 (C-X-C motif chemokine ligand 1)
- CXCL2 (C-X-C motif chemokine ligand 2)
- DDX3Y (DEAD-box helicase 3 Y-linked)
- DEFB1 (defensin beta 1)
- DLD (dihydrolipoamide dehydrogenase)
- EIF1AY (eukaryotic translation initiation factor 1A Y-linked)
- FAM171A1 (family with sequence similarity 171 member A1)
- IPO13 (importin 13)
- KAT6B (lysine acetyltransferase 6B)
- LAMB1 (laminin subunit beta 1)
- LAMP5 (lysosome associated membrane protein 5)
- MAGED1 (MAGE family member D1)
- MLPH (melanophilin)
- MSH6 (mutS homolog 6)
- MSMB (microseminoprotein beta)
- MYO5C (myosin VC)
- NBL1 (NBL1, DAN family BMP antagonist)
- NDRG1 (N-myc downstream regulated 1)
- PCP4 (Purkinje cell protein 4)
- RPS4Y1 (ribosomal protein S4 Y-linked 1)
- S100A2 (S100 calcium binding protein A2)
- TFF1 (trefoil factor 1)
- TFF3 (trefoil factor 3)
- TSPYL5 (TSPY like 5)
- WFDC2 (WAP four-disulfide core domain 2)
- ZNF274 (zinc finger protein 274)
